# BRD-K83354763_NF-kB Activation Inhibitor II, JSH-23_RMUGS_6.0_h_6.0_um

Organism: Homo sapiens
Source: Harmonizome dataset LINCS L1000 CMAP Signatures of Differentially Expressed Genes for Small Molecules
Set type: small molecule perturbation
Association: gene-small molecule associations by differential expression of gene following small molecule perturbation
Measurement: gene expression by L1000 assay

Increased expression (41):
1060P11.3, ADM, BAG3, BBOX1, CACYBP, CD163, CEMIP, CHI3L1, CHORDC1, CKS2, CLDN10, CXCL8, DCN, DDIT4, DKK1, DNAJA1, DOK5, FOLR1, FTH1, GCH1, GCLM, GULP1, H2BC8, HMOX1, HSPA8,
HSPD1, HSPE1, IDI1, INSIG1, MAN1A1, ME1, MELK, MSX1, MT1M, NAMPT, NCK1, PMAIP1, RGS2, TMEM97, TSPAN8, UGT2B28

Decreased expression (32):
- INA (internexin neuronal intermediate filament protein alpha)
- KRT18 (keratin 18)
- A2M (alpha-2-macroglobulin)
- LAMB1 (laminin subunit beta 1)
- JAG1 (jagged canonical Notch ligand 1)
- PNMA8A (PNMA family member 8A)
- NBN (nibrin)
- NAV2 (neuron navigator 2)
- CRYBG1 (crystallin beta-gamma domain containing 1)
- SULT1C2 (sulfotransferase family 1C member 2)
- FOXO3 (forkhead box O3)
- PAFAH1B3 (platelet activating factor acetylhydrolase 1b catalytic subunit 3)
- COL4A6 (collagen type IV alpha 6 chain)
- IGHM (immunoglobulin heavy constant mu)
- ENC1 (ectodermal-neural cortex 1)
- CALD1 (caldesmon 1)
- OLFM4 (olfactomedin 4)
- INHBB (inhibin subunit beta B)
- ARHGDIB (Rho GDP dissociation inhibitor beta)
- TNS3 (tensin 3)
- SDC2 (syndecan 2)
- SLC24A3 (solute carrier family 24 member 3)
- RIN2 (Ras and Rab interactor 2)
- IER3 (immediate early response 3)
- TNS1 (tensin 1)
- RGS5 (regulator of G protein signaling 5)
- FN1 (fibronectin 1)
- CD24 (CD24 molecule)
- CES1 (carboxylesterase 1)
- SFRP1 (secreted frizzled related protein 1)
- SOX4 (SRY-box transcription factor 4)
- TRIB3 (tribbles pseudokinase 3)
